Organism: Homo sapiens
Source: Harmonizome dataset CMAP Signatures of Differentially Expressed Genes for Small Molecules
Set type: small molecule perturbation
Association: gene-small molecule associations by differential expression of gene following small molecule perturbation
Measurement: gene expression by microarray

Increased expression (99):
A1CF, ADAP1, ADGRE3, APBB1, APBB2, ASAP3, ATAT1, BACH1, BATF, BGN, BMP5, CBFA2T3, CCL5, CD6, CD93, CEACAM1, CNPY4, CYP2C9, DAPK2, DKKL1, EDA, EML2, EYA3, FABP3, FCER1A,
FOXRED2, FRMD4B, FRMD8, FUBP1, GFI1, GK, GP1BA, GPLD1, GUCY1A2, HIP1, HIRA, ICOS, IFT54, IL22, IL2RG, INHBC, KCNAB1, KCNJ15, KIT, KLHL24, KLHL25, LAMA2, LILRB3, LINC00260, LOC157562,
LOC202181, LRRC17, LRRK1, MBNL1, MFAP3L, MICOS10P1, MIER2, MS4A6A, N4BP2L1, NID2, NMT2, OPRPN, PADI2, PALM, PARP6, PAX2, PAX8, PDE11A, PDE4DIP, PIP5K1A, PLXNB1, PODNL1, PSTPIP2, PTGDS, PTN,
PTPRB, RAD23B, RAG2, RASSF4, RIMS2, RND2, RPLP2, SGCD, SMG7, SNTB1, SORBS2, SOS2, SPOCK2, STS, TAPBPL, TCF4, TEX13A, THBD, TIAM2, TJP3, TNKS2, TRIM15, ZC3H7B, ZFP64

Decreased expression (99):
PRSS8, PDE6B, CAMKMT, ZNF10, GFPT2, KIAA0319L, PCOLCE, TAGLN3, KDM7A, ZNF107, HSPA1L, FAM184A, STARD5, NDE1, SYNPO, RAP1GAP2, PARM1, ADRB2, INO80D, CAMK1, OSMR, C17orf75, FNTB, REM1, TMEM177,
ZNF141, RNF39, AOC2, CPLANE1, DCBLD2, NUDT6, CYBRD1, KRT6A, GNA13, RASSF8, MAP3K2, TNFSF12, ARHGAP12, EHF, THBS3, SLC17A5, ZNF428, ERCC4, CDKN2D, GNAZ, BOLA1, MAPK12, R3HCC1L, USP27X, CLDN15,
BSG, WDR62, SERPIND1, NUS1P3, H2AC15, ABHD17B, KCNS3, PDGFRL, GEMIN8, ARHGEF16, ZNF816, H4C5, PRR7, GTF2I, MDM4, IPO8, SLC9A2, TUBA3C, RPGRIP1L, ZFP30, SMG1, PDE6C, METTL16, AFF4, CCT6B,
H2AC14, GABRR2, LSM14B, TAF15, FZD8, AP4M1, PPP4R3B, JHY, DDN, SAYSD1, FBXL7, MOCS3, MFSD12, EMP3, DNAL4, ZNF675, CMKLR2, H3C8, IDI2-AS1, CYP26B1, NR1H3, NFKBIL1, TBC1D19, STAG3

Set: benzthiazide-6607
